# CP21R7_SNU-423

Organism: Homo sapiens
Source: Harmonizome dataset Tahoe Therapeutics Tahoe 100M Perturbation Atlas
Set type: drug perturbation
Association: gene-drug perturbation associations by differential expression of gene following drug perturbation
Measurement: gene expression by RNA-seq

CP21R7 perturbation in SNU-423 cell line (Tahoe Therapeutics)

Increased expression (100):
CD44 AKAP12 VCAN HDAC9 HMGA2 VEGFA NAV2 IQCJ-SCHIP1 DCBLD2 ITGA2 MT2A HIVEP2 HSP90AB1 STC1 SERPINE1 ZBTB38 TRIO ASPH GLIS3 LDHA FMNL2 PHLDA1 RND3 PPARD ZMIZ1
KYNU MSN KCNMA1 NT5E HSP90B1 FN1 IGFN1 ZSWIM6 CDH13 GFPT2 GBE1 MACF1 MYH9 RPS4X ATP2B1 EDIL3 TUT7 EEF2 SOX9 PLOD2 PPFIBP1 SIPA1L1 EFNA5 PPP1R15A FTH1
GPC6 AGAP1 ETS1 IRAK2 FNIP1 WWTR1 NR3C1 NEDD4L ENO1 EIF2AK2 CPEB4 ZHX2 HMGA1 ITGA3 COL6A3 TLN1 SOD2 SQSTM1 IGFBP3 NDRG1 RPS6KA3 SFRP1 BNIP3 FAM107B TGM2
LAMC1 IQGAP1 HUWE1 ERRFI1 BACE2 ZNF292 TNIP1 ICAM1 INTS6 PITPNC1 AP1S2 IFI16 JMJD1C ZFP36L1 EIF4G2 RB1CC1 ABTB2 ACTN1 ANXA1 SFTPA2 HSP90AA1 FHL2 PGM3 HSPA8 RIGI

Decreased expression (100):
- FRMD4A (FERM domain containing 4A)
- HLA-B (major histocompatibility complex, class I, B)
- PTMA (prothymosin alpha)
- NAMPT (nicotinamide phosphoribosyltransferase)
- RPS12 (ribosomal protein S12)
- RPL37A (ribosomal protein L37a)
- TPT1 (tumor protein, translationally-controlled 1)
- COL1A1 (collagen type I alpha 1 chain)
- SPARC (secreted protein acidic and cysteine rich)
- FTL (ferritin light chain)
- RPS3 (ribosomal protein S3)
- TGFBI (transforming growth factor beta induced)
- UGCG (UDP-glucose ceramide glucosyltransferase)
- EXT1 (exostosin glycosyltransferase 1)
- ACTG1 (actin gamma 1)
- TPM4 (tropomyosin 4)
- WSB1 (WD repeat and SOCS box containing 1)
- SCD (stearoyl-CoA desaturase)
- ZMYND8 (zinc finger MYND-type containing 8)
- RPL19 (ribosomal protein L19)
- RPL35A (ribosomal protein L35a)
- BICC1 (BicC family RNA binding protein 1)
- IER3 (immediate early response 3)
- RPLP2 (ribosomal protein lateral stalk subunit P2)
- PHLDB2 (pleckstrin homology like domain family B member 2)
- THBS1 (thrombospondin 1)
- DLG1 (discs large MAGUK scaffold protein 1)
- SBF2 (SET binding factor 2)
- RPS24 (ribosomal protein S24)
- RPS23 (ribosomal protein S23)
- TENM2 (teneurin transmembrane protein 2)
- CTSD (cathepsin D)
- RPL13A (ribosomal protein L13a)
- RPL7A (ribosomal protein L7a)
- KDM3A (lysine demethylase 3A)
- PTP4A2 (protein tyrosine phosphatase 4A2)
- LRRC7 (leucine rich repeat containing 7)
- RPS29 (ribosomal protein S29)
- CADM1 (cell adhesion molecule 1)
- RPL37 (ribosomal protein L37)
- RPL38 (ribosomal protein L38)
- RPL11 (ribosomal protein L11)
- P4HA2 (prolyl 4-hydroxylase subunit alpha 2)
- RPS27A (ribosomal protein S27a)
- RPL9 (ribosomal protein L9)
- HLA-A (major histocompatibility complex, class I, A)
- RPL31 (ribosomal protein L31)
- RPL36A (ribosomal protein L36a)
- HNRNPU (heterogeneous nuclear ribonucleoprotein U)
- YWHAB (tyrosine 3-monooxygenase/tryptophan 5-monooxygenase activation protein beta)
- ISG15 (ISG15 ubiquitin like modifier)
- CAVIN1 (caveolae associated protein 1)
- COL1A2 (collagen type I alpha 2 chain)
- ACSL4 (acyl-CoA synthetase long chain family member 4)
- AHNAK (AHNAK nucleoprotein)
- TMSB10 (thymosin beta 10)
- RPS11 (ribosomal protein S11)
- CALD1 (caldesmon 1)
- DPYD (dihydropyrimidine dehydrogenase)
- MYOF (myoferlin)
- NAP1L1 (nucleosome assembly protein 1 like 1)
- RTN4 (reticulon 4)
- PLPP6 (phospholipid phosphatase 6)
- RUNX2 (RUNX family transcription factor 2)
- TUBB (tubulin beta class I)
- SLC25A5 (solute carrier family 25 member 5)
- KMT2C (lysine methyltransferase 2C)
- ZFAND3 (zinc finger AN1-type containing 3)
- EIF1 (eukaryotic translation initiation factor 1)
- NPEPPS (aminopeptidase puromycin sensitive)
- NHS (NHS actin remodeling regulator)
- CTNNB1 (catenin beta 1)
- CUX1 (cut like homeobox 1)
- UQCRB (ubiquinol-cytochrome c reductase binding protein)
- SETD5 (SET domain containing 5)
- RPLP1 (ribosomal protein lateral stalk subunit P1)
- XAF1 (XIAP associated factor 1)
- IFITM3 (interferon induced transmembrane protein 3)
- CHD9 (chromodomain helicase DNA binding protein 9)
- RPS19 (ribosomal protein S19)
- BIRC6 (baculoviral IAP repeat containing 6)
- GRIN2A (glutamate ionotropic receptor NMDA type subunit 2A)
- TPM1 (tropomyosin 1)
- LPP (LIM domain containing preferred translocation partner in lipoma)
- ADNP (activity dependent neuroprotector homeobox)
- ARID4B (AT-rich interaction domain 4B)
- RPS13 (ribosomal protein S13)
- MBD5 (methyl-CpG binding domain protein 5)
- PHF21A (PHD finger protein 21A)
- NXN (nucleoredoxin)
- PALLD (palladin, cytoskeletal associated protein)
- PTPRF (protein tyrosine phosphatase receptor type F)
- FLNB (filamin B)
- KPNB1 (karyopherin subunit beta 1)
- CFB (complement factor B)
- RPL30 (ribosomal protein L30)
- RPS25 (ribosomal protein S25)
- CTNND1 (catenin delta 1)
- GGNBP2 (gametogenetin binding protein 2)
- IFI6 (interferon alpha inducible protein 6)
